# AC-36-SY22_0.01uM

Organism: Homo sapiens
Source: Harmonizome dataset NIBR DRUG-seq U2OS MoA Box Gene Expression Profiles
Set type: drug perturbation
Association: gene-drug perturbation associations by differential expression of gene following drug perturbation
Measurement: gene expression by RNA-seq

Dose=0.01uM, Benzeneboronic acid, Carbonic anhydrase inhibitor targeting CA4 (Novartis, 66827)

Increased expression (201):
GAPDH, LSM7, SNRPA, RPL28, RPLP2, TBCB, ATOX1, RPL37A, TRAP1, PRRX2, SELENOW, COX8A, RPL31, NDUFA3, PHPT1, KEAP1, MANBAL, HSD17B10, OLFML3, MFAP2, PPDPF, RPS15, RPL15, RPS18, NDUFB10,
GPC1, RPS5, RPL18A, KRT17, RHOG, TIMP1, UCK2, EIF5AL1, SEC61A1, DDIT4, APEH, SRGN, FTL, POLR2E, MLF2, SNRPB, SDC4, HGS, TMEM9, LMNA, PPP4C, AP2S1, TRIM27, GSDMD, CDC20,
ECHS1, PPP1CA, MAPK12, FXYD6-FXYD2, MED25, P4HB, TMEM214, NT5DC2, RPL35A, NDUFA13, COX6B1, MBOAT7, PLEC, RUNX1, LGALS1, NF2, OAZ1, ROMO1, POLR2L, PLOD1, RBFOX2, BCAR1, SSNA1, PRPF8, C1QL1,
NFXL1, POLD2, ASPSCR1, FBXW5, MICOS13, AXL, CIB1, CALR, DCTN1, COPZ1, MVP, PER1, CAPNS1, INO80E, HYAL2, SMARCD2, NCSTN, BCL2L2-PABPN1, BLVRB, PES1, RPS27, RHOF, AP1M1, SSR4, SLC25A6,
DDRGK1, TINAGL1, TNIP1, SF3B6, TMEM101, MMP14, MT1X, TMEM132A, ZDHHC8, FIBP, WASF2, CCND3, NDUFV3, NDUFA11, AURKAIP1, ZNRD2, HSD17B4, SENP1, THOC6, TRAF7, RABAC1, FOXJ2, PSMB6, HMGA1, EIF3G,
ADRM1, PYCR1, ABTB2, MRC2, SCAMP3, GALK1, PPP1R13L, TK1, COX4I1, ATP6V0B, BUD31, TIMM17B, KCNN4, POLR3F, MAP1S, IMPDH1, PAFAH1B3, NAPSA, MICALL1, TMEM109, PRR11, ACTN4, RPL32, NUCB1, NAP1L4,
ZSWIM1, DHX37, TRPC4AP, MXRA8, PTGES3L-AARSD1, C1D, SEMA7A, MXD4, FAAP20, SELENON, TNNI3, MOGS, C12orf57, YDJC, CNFN, ZBTB21, PCED1A, HSPB1, EGFL7, LMF2, C1orf198, CTSA, GRN, FBXL18, NDUFB4,
MYL2, SLC22A17, RNASEK, ARHGEF18, CNN1, PTOV1, MOB2, CDC34, ATP1A4, PRAF2, PCOLCE, GSK3A, FAM50A, FLNA, DIAPH1, RPP21, IFRD2, ARHGAP1, ETF1, CSNK2B, KRT75, CAVIN1, CD81, SNRNP200, PFDN6,
ERGIC3

Decreased expression (547):
NDUFAF8, EIF1, LAMTOR5, RPL27A, RPL4, HMGB1, UBAC1, RPL11, DHRS2, RPL3, HEMK1, RPL23, RAN, MTCH1, EEF1A1, ACTG1, NME1-NME2, TPT1, JTB, HBP1, YBX3, DYNLL1, RPL34, ARPC1A, POMP,
COA4, PGK1, ATP5PF, SRP14, LRRC37B, PARK7, DNAJC19, CHCHD2, PGM1, SEC61B, CIAO2A, SNRPC, RPS23, TMEM14B, NCOA3, TSPAN3, TRIR, RPS17, NENF, TUBA1C, GNAS, RSL24D1, RPS4X, SIVA1, RHEB,
STMN1, RPL30, HSBP1, RPS27A, MRPS7, PRAME, JPT1, EIF3F, MRPL13, PSMB5, CDK4, HRNR, TMEM230, PSMB4, MELK, ATP5MC3, RPS12, RPL12, LARP1, AIFM1, NFKBIA, OCIAD2, ANAPC11, TXNL1, NSD3,
RPL29, HNRNPD, MED30, TOMM7, RPS8, ARFGAP3, TXNL4A, YRDC, NCBP2AS2, COMMD7, DBI, RBBP7, EEF1D, SFT2D1, NUDT5, PEPD, LARP6, NPC2, EIF3L, RBPJ, LDHB, SDF2L1, EBNA1BP2, COX7A2, BEX2,
FTH1, RPL17-C18orf32, ATG12, WTAP, FUCA2, RPS20, C1orf122, SPPL2A, ATP5PB, RPL9, BMERB1, NACA, MAGEA1, RPL36AL, SRSF3, MRPL32, KRT10, PNPLA4, POLR2A, RPL14, TAF9, RPL6, FNBP4, CTSC, TUBA1B,
FKBP3, ZNF207, AKR7A2, PSMG3, NME4, NPM1, HNRNPA2B1, PCLAF, MRPL20, EIF2S1, RPL8, CNOT9, RPL7A, COTL1, TLNRD1, CALM2, COPRS, ZWINT, TMSB4X, CDKN3, CCND2, TMED9, PABPC4, HINT1, RPS6,
CEBPG, BROX, COA3, ADI1, HNRNPM, MIOS, SELENOK, AKR1B1, TARDBP, BTN3A3, SDHA, CMTM3, PRPF38A, TLCD3A, SPATS2L, CFDP1, ANP32B, LRRC57, SPRYD4, GINS2, MRPS16, IER5, RPS10, TOMM5, MEPCE,
RBP1, LSM10, JDP2, S100A10, TRAM1, DDX5, SNRPD3, PSMD7, HDHD5, RSRC2, SLC25A5, DPH3, TMED10, ILF2, MLXIPL, CPPED1, SEC13, CNBP, AHCY, LMCD1, FHL2, TMA7, PPIF, UBE2E3, KIAA1191,
FAM53C, SEH1L, RBM3, AOX1, NME2, CDKN2C, RBCK1, TPM1, RTF2, PXMP2, MRRF, FADD, RXYLT1, MAGEA12, PSMD9, TPST2, MPC1, NDUFS2, MAGEA4, NBEAL1, CALCOCO2, ASRGL1, SLC35B1, PRDM11, EWSR1,
U2SURP, TELO2, DDB2, VOPP1, FAH, NAP1L1, ATP5PO, CKS2, RRP1B, SNRPG, ID1, SIRT3, GAR1, RANBP9, SLC39A14, STIMATE, PDZD11, PFDN1, KIF5B, GHITM, DUSP12, GXYLT2, ALDH9A1, MBTPS1, TCEAL6,
CNDP2, CYFIP1, NEK6, RPS28, AGPS, RPS27L, GJD3, PDIA6, EIF2B1, XPO1, EIF4G2, TMEM18, RRM2, CCT6A, RPL27, TUBA1A, TIMM10, ERH, DUT, DCTPP1, PARP2, STX16, MRPL57, ACTR10, STAT2,
LUC7L, COX6C, RCCD1, AKIRIN1, GRB10, SHCBP1, GATAD1, SRSF2, ARL3, ERLEC1, RACGAP1, C5orf24, NABP2, EIF3I, PARVB, CENPS-CORT, ZNF346, UNG, DNMT1, PHF19, MIMS2, GFM2, UQCRH, HDDC2, EIF1B,
STOM, ITGAE, UBAP2, LAYN, UBN1, POLR2D, MAD2L1, LRIG3, FSTL1, IRGQ, SRI, CIRBP, PRPS2, ATF4, RPS13, SMIM10L1, MROH1, TAX1BP1, TMED3, ZMIZ1, CCNQ, OAT, POP7, PANK4, DNAJA1,
TOR1B, EIF3B, DELE1, AFG3L2, SLC20A2, UBXN2B, AP3S2, HNRNPDL, CENPX, IRF2BP2, LAPTM4B, VPS45, ZNF655, BORA, MRFAP1, APOBEC3B, LAMTOR2, NUDCD2, EMC6, GPAT4, IPPK, RAP1GDS1, POLR1A, CDKN2D, BNIP3L,
ALKBH1, PUF60, ANXA5, NDUFAB1, ATP6V0C, DYNLT1, WDR45B, RALA, COMMD3, MT2A, CHCHD1, TRIP13, OGFRL1, FKBP1B, RNASE7, TPGS2, SMUG1, SLC41A1, BRD7, DNPEP, SMIM26, SNX5, SUMO2, RPS26, NACA2,
VIM, CLNS1A, CFH, COPA, CABLES2, MRGBP, MACF1, TSEN34, KDM1A, PPA1, CAV1, NDN, ST13, VPS72, ISG20L2, ABCD3, HOXC13, DGUOK, FANCC, MPC2, BLOC1S1, BZW1, DHX9, RPS11, CDV3,
NDUFB2, DDX28, MAGEF1, MED28, BUB3, HDAC2, UQCRQ, MPLKIP, GGT1, ELMOD3, LTAP1, SCAMP4, ERBIN, CSDE1, MAIP1, AEN, HAX1, LSM4, INPP5D, RANBP1, HOXA11, PPIC, PPHLN1, DROSHA, TMEM186,
FAM111A, UBE2Q2, FASTKD5, MRPL51, CBFA2T2, ZNF480, TSR3, SMARCC1, COX14, SLC25A51, CD63, XAGE1A, CENPF, SMG1, CALD1, NOLC1, MRPS14, YARS2, SRSF9, GTF3A, PTPMT1, SLAIN2, DCUN1D5, PRDX3, COPS9,
SWI5, RNASEH2B, WDR59, PPP4R1, CHORDC1, CYB5A, MCM3, THAP11, AK5, RPL13A, EPM2AIP1, RBMXL1, NBPF15, METTL2B, SFMBT1, UBE2K, R3HDM1, WBP11, BCL9, FAM241B, CCDC134, ARL5B, PRPF4, AMZ2, CPSF7,
GRAMD4, ODF2, TMEM45A, NAA20, SS18, BID, PDE10A, PPP1R12C, ZSWIM7, PRELID1, WIPI1, SFPQ, HNRNPAB, BCL7B, TAF13, ELAVL1, RAB5IF, DAZAP2, PSMG1, TUBB2B, RNF135, MAZ, MPV17, STAU2, CEP55,
MARK3, UBE2Z, ZNF580, TMEM50B, RRAS2, SART3, ZC3H8, RPL5, RAB32, CYCS, ZSCAN29, GRSF1, KIF20A, ADGRL1, DEPP1, MAGEA6, UTP15, TRNT1, MTPAP, ZNF22, EPDR1, DAND5, PDIA3, METTL5, EPB41L5,
ZHX1-C8orf76, SERF2, LDHA, AZIN1, PAIP2B, RAB20, VBP1, MAP2K1, ZNF24, RBM10, SEC23IP, MCL1, NCK2, FN1, EIF4A3, COPS6, PBDC1, RHPN2, RNASE3, ETV6, TXNDC12, MRPS23

Link: https://pubchem.ncbi.nlm.nih.gov/compound/66827
